Organism: Mus musculus
Source: Enrichr library RummaGEO DrugPerturbations 2025
Set type: genes differentially expressed after treatment with a drug or compound
Resource: https://rummageo.com/

Down-regulated or lower (838):
Aak1, Aars1, Abca13, Abcc5, Acin1, Actn1, Actr1a, Adamts4, Adgrf5, Adgrl3, Aebp1, Afg2b, Agtrap, Aimp2, Akap12, Akna, Akt1, Akt3, Aldoa, Alox12, Ambra1, Ampd2, Ampd3, Angptl7, Ankhd1,
Ankrd42, Anks1, Anp32b, Anp32e, Ap1m1, Ap2a1, Apba3, Hap1, Aplf, APOBEC3H, Apol6, App, Aqr, Arfip2, Arhgap30, Arhgap31, Arhgef1, Arhgef2, Arpc1b, Asic1, Asns, Asphd1, Ate1, Atg9b, Atic,
Atp2a3, Atp7b, Atp8b2, Atxn2l, Axl, B9d2, Batf2, Bbof1, Bbs7, Bcl2l2, Bdkrb2, Bdp1, Bin1, Blmh, Bms1, Bop1, Bora, Brms1l, Bysl, C2cd3, C2cd5, Ca4, Cabp5, Cacfd1, Camk4,
Camkk1, Capn11, Cars1, Catsperb, Catsperh, Cc2d1b, Ccdc134, Ccdc137, Ccdc160, Ccdc61, Ccdc88b, Ccdc97, Ccl17, Ccm2l, Ccn3, Cct2, Cct3, Cct7, Cd200, Cd247, Cd300lf, Cd74, Cd93, Cdc42se1, Cdc5l,
Cdh5, Cdk11b, Cdk16, Cdk7, Cdv3, Cemip2, Cenpb, Cerk, Cers4, Cers6, Cfap184, Cfap298, Cfdp1, Chchd4, Chd4, Chmp2a, Chmp7, Chst3, Ciita, Ciz1, Clcn5, Clcn6, Clec16a, Clint1, Cln3,
Clnk, Cltb, Cnn1, Cnot3, Cobl, Coch, Col13a1, Col4a1, Col4a2, Coprs, Coro1c, Cox17, Cpsf2, Crispld2, Cspg4, Cstf2, Cttnbp2nl, Cul7, Cwc22, Cxcr4, Cyfip2, Dapp1, Dbn1, Dbnl, Dcaf1,
Dctn1, Ddit3, Ddx1, Ddx10, Ddx21, Ddx23, Ddx27, Ddx39a, Ddx50, Ddx56, Def6, Dennd5a, Denr, Dgkd, Dhx16, Dhx29, Dhx30, Dhx37, Dhx38, Dkk3, Dnajb5, Dnajc14, Dnajc8, Dpcd, Dph5,
Dph6, Drap1, Drosha, Dusp13a, Dusp16, Dusp4, Dusp6, Dusp7, Dync1h1, Dzank1, E2f6, Ebna1bp2, Ecscr, Edf1, Edil3, Edrf1, Eef1e1, Ehbp1, Eid3, Eif1ad, Eif2b3, Eif2b4, Eif3a, Eif3b, Eif3g,
Eif4a1, Eif4a3, Elac2, Elf4, Elp2, Emd, Eme2, Eml4, Entpd7, Epb41, Ercc1, Erich3, Esam, Exo5, Exoc6b, Exog, Exosc2, Exosc8, Ezr, F2r, Fabp5, Fam120b, Fam168a, Fam186b, Fam220a,
Fam98a, Farsa, Fbl, Fbxl19, Fermt3, Flii, Flna, Flywch1, Fmnl1, Fmnl2, Fmnl3, Fndc1, Fndc7, Fosl2, Foxk2, Frmd8, Ftsj3, Fubp1, Fxr2, Fzd4, G3bp1, Gabbr1, Gapvd1, Gar1, Gata2,
Gcfc2, Gclc, Gcn1, Gdi1, Gemin6, Gemin8, Gfpt1, Gga3, Ggta1, Gigyf2, Gja4, Gmip, Gnl3, Gnl3l, Gon4l, Gopc, Gpatch4, Gpn1, Gpr171, Gpr33, Gpr35, Gpr55, Gpr75, Gprasp1, Gprc5a,
Gprc5b, Gpsm1, Gramd4, Grap2, Grhl3, Gripap1, Grwd1, Gstcd, Gtf2e1, Gtf2f1, Gtf3c6, Gtpbp2, Gtpbp4, Gtpbp6, Gys1, Gzmb, H2ax, Hand2, Hapln3, Hars1, Haspin, Hcfc2, Hcls1, Hddc3, Heatr3,
Heatr5b, Heatr6, Heg1, Hipk2, Hirip3, Hk1, Hk3, Hkdc1, HLA-DMB, HLA-DQA1, Hmces, Hmgxb3, Hmgxb4, Hnrnpa2b1, Hnrnpab, Hnrnpu, Hsd11b2, Hspa2, Hspb7, Iars1, Icmt, Icos, Id1, Ido1, Ift22,
Ift38, Ift54, Igf2, Ik, Ikbkg, Ikzf3, Il12rb1, Il5, Impdh2, Inava, Ing1, Inhbb, Ipo13, Irgq, Irx5, Isy1, Itpkb, Itprip, Jaml, Jcad, Jmjd6, Jph2, Jun, Kbtbd11, Kcnj13,
Kctd4, Kdm5c, Kdm6b, Keap1, Khsrp, Kif16b, Kif2c, Kif3a, Klc1, Klc2, Klhl18, Klhl6, Kpnb1, Kri1, Krt18, Krt8, Ksr1, L1td1, Lamc1, Lamtor3, Las1l, Layn, Leng9, Lig1, Lig3,
Limk1, Llph, Lmcd1, Lmtk3, Lox, Lrrc4, Lrrc70, Lrwd1, Lsm4, Lsp1, Lvrn, Lyve1, M6pr, Mab21l3, Maea, Maff, Maged2, Majin, Map3k10, Map4k4, Mapk7, Mapk8ip3, Mast1, Mcts2, Mdfi,
Mdn1, Mef2b, Mettl13, Mical1, Mis12, Mkrn3, Mlxip, Mmp17, Mns1, Morn1, Mre11a, Mrm1, Mroh1, Mrpl39, Mrpl57, Mrps22, Mrtfa, Mrto4, Msh6, Msn, Mss51, Msto1, Mag, Mtf1, Mthfd2,
Mtnap1, Mutyh, Myb, Mybbp1a, Mycbp2, Myh9, Myl9, Myo10, Myo18b, Myo19, Myo1c, Myo1g, Myrf, Nabp1, Nap1l4, Ncbp1, Nek5, Nek9, Nes, Nf2, Ngdn, Nhp2, Nhsl2, Nkiras2, Nmnat1,
Noazfp, Noc2l, Noc3l, Nol12, Nolc1, Nop14, Nop16, Nop2, Nop56, Nop58, Nos3, Notch1, Nova2, Nsd2, Nsd3, Nsun2, Nup160, Nup205, Nupr1, Nutf2, Nvl, Nxpe3, Ogfod1, Orai2, Osbpl10,
Otud3, Otud6b, Oxsr1, Pa2g4, Pabpn1, Pacsin2, Pacsin3, Paf1, Pald1, Parm1, Parvb, Paxx, Pcbp1, Pcdhga11, Pcdhgc3, Pcna, Pcsk5, Pdcd1, Pdcd11, Pdcl3, Pdgfc, Pdlim7, Pds5a, Peak1, Pear1,
Pelo, Pelp1, Pes1, Pfkp, Pfn1, Phf20, Phf6, Phgdh, Phrf1, Pick1, Piga, Pigq, Pin1, Pitpna, Pkmyt1, Pkn1, Pla1a, Pla2g10, Plac8, Plcg1, Pld2, Plekhb1, Plekhn1, Plekho2, Plk2,
Pnisr, Pnn, Podxl, Polh, Polr1a, Polr1b, Polr1e, Polr2k, Polr3d, Pop1, Porcn, Pou2af1, Ppan, Ppat, Ppfia1, Ppm1f, Ppm1g, Ppme1, Ppp1r11, Ppp1r12c, Ppp1r13l, Ppp1r15a, Ppp1r18, Ppp1r36, Ppp1r9b,
Ppp2r5b, Ppp2r5d, Ppp6r1, Preb, Prf1, Prim1, Prkch, Prkcq, Prmt1, Prmt3, Prpf3, Prpf31, Prpf38b, Prpf6, Prr33, Prrc2a, Prrt3, Prss35, Cap1, Psat1, Psmb4, Psmc2, Psmc5, Psmd2, Psmd7,
Pstpip1, Ptges2, Ptges3, Ptprf, Pum3, Pus1, Pus7, Pwp2, Rabif, Rabl6, Rad50, Ranbp1, Rangap1, Rap1gap2, Rapgef5, Rasd1, Rassf2, Rbm10, Rbm19, Rcan1, Rcn1, Rcc1l, Relt, Rexo4, Rftn1, Rgp1,
Rgs2, Rhoj, Rilpl1, Rin2, Ripk3, Rnf145, Rnf20, Rnf225, Rnf31, Snurf, Rpl10, Rpl12, Rpl27, Rpl7l1, Rrp1, Rrp12, Rrp15, Rrp36, Rrp7a, Rrp9, Runx3, Rusc1, Ruvbl1, Ruvbl2, S1pr4,
Sack1g, Safb2, Sars1, Sart1, Satb1, Scml4, Scn8a, Scrib, Sec23ip, Secisbp2, Selp, Selplg, Sem1, Sema4c, Sema7a, Serbp1, Set, Setd7, Sf3a1, Sf3b2, Sf3b3, Sap130, Sfxn3, Sfxn4, Sgip1, Sgsm3,
Sgta, Sh2d2a, Sh3pxd2b, Shank3, Sike1, Sirt6, Sla2, Slc12a4, Slc14a1, Slc20a1, Slc24a5, Slc37a3, Slc38a12, Slc39a10, Slc39a6, Slc4a1ap, Slc4a2, Slc75a1, Slf2, Sltm, Slx4, Smarcad1, Smarcc1, Smg9, Smyd5,
Snai3, Snapc1, Snrnp200, Snrnp35, Snrnp48, Snrnp70, Snrpa1, Snrpd3, Snrpf, Snrpg, Snu13, Snx1, Snx15, Snx29, Spaca4, Spi1, Sptan1, Sptbn1, Sptbn4, Srrt, Srsf9, Ssbp1, Ssx2ip, St3gal1, Stc2,
Steap1, Sting1, Strip1, Strn4, Stx4a, Supt16, Supt5, Supv3l1, Susd3, Suv39h2, Syngr3, Taf1, Tardbp, Tas1r3, Tbc1d10b, Tbc1d24, Tbc1d25, Tbc1d9, Tbcb, Tbl3, Tcof1, Tead4, Tecpr2, Tekt2, Tent5b,
Tfdp1, Tgfb1i1, Tgm2, Thbs1, Thop1, Tigit, Timeless, Tlr8, Tmed9, Tmem116, Tmem132a, Tmem63a, Tmtc3, Tnfaip1, Tnfaip8l2, Tnpo3, Tnrc18, Tomm40, Tomm5, Tpcn2, Trappc3, Trappc5, Trim27, Trim28, Trim39,
Triobp, Trip10, Trmo, Trmt10a, Trmt2a, Trmt44, Trmt61a, Trp53rkb, Trpm8, Tspyl2, Tsr1, Tssc4, Ttf2, Tti1, Tubb6, Tubgcp4, Tut1, Txlna, Txnrd1, U2af2, Uba1, Uba6, Ubac1, Ubap2, Ubash3a,
Ube2o, Ubl4a, Uck2, Ufsp1, Unc13d, Unc45a, Unk, Upf1, Upf3b, Upp1, Uprt, Usp36, Usp4, Usp5, Utp11, Utp18, Vars1, Vopp1, Wdr1, Wdr12, Wdr4, Wdr46, Wdr74, Wdr77, Wfs1,
Wnk1, Wnt8b, Wrap73, Yars1, Ybx3, Yju2b, Ywhag, Ywhah, Zbtb32, Zc3h13, Zc3h15, Zc3h18, Zc3h4, Zc3h8, Zcchc18, Zcchc7, Zdhhc16, Zdhhc17, Zdhhc18, Zfc3h1, Zfp106, Zfp142, Zfp219, Zfp287, Zfp3,
Zfp512, Zfp664, Zfp697, Zfyve16, Zfyve27, Zhx2, Zmynd19, ZNF251, ZNF324, ZNF566, Zranb2

Gene list: GSE220520 5 V 9 ETHANOL MOUSE
Study: GSE220520
